Experiment: ZHX2 KD HUMAN GSE50588 CREEDSID GENE 2814 DOWN
Species: Homo sapiens
Database: ChEA3 benchmark signatures
Content: genes that go down after a single transcription factor is knocked out, knocked down or overexpressed (GEO study)

Genes (311):
ZW10, HAUS8, RACGAP1, POLQ, LSM3, FAM111B, SAR1A, PER2, HJURP, FLI1, ATP4A, CENPF, TMEM45A, EEF2, SLC2A5, ANGPTL6, CHD1L, PARS2, SLC1A5, ACYP1, PLCG1, DDX11, ATF2, RMI2, ATG14,
CPAP, ZNF395, BTBD2, HNRNPA1P10, CMKLR2, MYB, CDCA5, RFC5, TM9SF4, KLHL28, ITGA4, SIVA1, ALOX5AP, SHROOM4, CBFA2T3, BLMH, STC2, HILPDA, TMEM97, OAZ2, KIF11, ALG5, XTBD1, ARHGEF40, POFUT2,
SEPHS2, SAP30, DPM1, MYH10, PFKFB4, CEP152, FERMT2, VAV1, RNASET2, RCC1, BICD2, LAX1, CCR10, CUTALP, GPER1, MLEC, NCAPG, DNAJB9, SERP1, PNN, POC1A, WDR26, DNAJC3, ST3GAL5, APOBEC3H,
CXXC1, VWCE, MADD, FKBP3, CDK5R1, ZNF91, PTPN22, ANG, EEF1A1, CENPE, PKP4, POFUT1, CD1C, SNHG1, SHMT1, CCNB1, CDC45, BTN3A3, HDHD5, MCMDC2, GPI, ABRACL, INKA1, H2BC8, ZNF549,
FBXO33, YWHAB, IL32, TUBA4A, WFDC2, DLGAP5, RRBP1, KIF20A, YY1, RAD54L2, SLAIN2, PATE3, GPT2, FKBP14, SNORA33, EGR1, CABLES1, ZNF79, MTPN, TCP1, WDR54, ANKRD37, ADM, SAFB2, PIGV,
NARS1, LSM6, PRC1, FBXW7, DPYSL2, NUDT1, ZNF439, NR2C2, CMBL, D2HGDH, BAG4, SIT1, SAC3D1, ERCC6L, WNT10A, PAXBP1, CCL5, ATP6V1E2, TMEM243, PEG10, DUT, DDIT4L, SSR1, UQCRHL, RFC3,
CYSLTR1, DDB2, ZNF394, DPYD, EEF1AKMT3, ENTPD4, PLCG2, MATR3, NUSAP1, ZNF326, GOLGB1, SNHG9, ZNF700, DHRS2, CLINT1, HEY2, RAD51AP1, ASPM, ARMCX3, CEP55, TPI1, GDF15, STOM, S100A14, STING1,
HNRNPA1, POLE2, PSIP1, CFAP36, CDCA2, GOLGA8B, CCNC, OSTC, XPO4, NUMA1, MYL12A, GPR15, H1-2, NUCLEOLIN, HELLS, MACF1, CDCA7L, SLC25A36, TTC3, AURKA, RPL14, PTGES3, IMPDH2, CHRNA5, CAMP,
BAIAP2L1, IFNLR1, SUMF2, SACM1L, LSM12, TYMSOS, HNRNPD, SEC61A1, TMEM200A, NEUROG2, PIGR, TOPBP1, P4HB, FIBP, FGGY, DCAF16, FAH, LPAR6, PANK1, YWHAZ, CCDC34, ZDHHC5, SLC16A3, TK1, CD1D,
NSMCE3, LMOD3, GLG1, HPCAL1, ZNF679, H2BC4, TRAF3IP3, PRRC1, MCM7, NANS, TOP2A, ZHX2, H2AC20, NSUN4, TATDN2, FAM162A, DDIT4, C1QBP, SKA2, LYRM1, CCNG1, LGMN, PHLPP1, KIF20B, LTA4H,
CLDN15, RAB43, INO80D, VEGFA, SNORA73B, ACSM3, SUZ12, N4BP2, ZNF146, TCL1A, ETS1, XBP1, TMEM17, TPTE2, CEACAM1, PLXNB2, CCNF, PDIA3P1, ERO1A, PGAP2, POGLUT2, CNBP, PLK4, HMGB2, MTDH,
TRIM69, CEP19, KIAA0930, MED20, UBXN2A, ZFP36L1, TBC1D10C, NKTR, MYL2, KDELR1, SPRY1, GZMH, APAF1, EDRF1, PCDHGB6, SLAIN1, TCF19, MND1, CENPW, CDK1, HNRNPA1P33, HNRNPA2B1, FNBP4, VPREB3, PSMC3IP,
LNPK, CBX5, RRM1, RGS16, HOXC6, ZFC3H1, KIF22, SLC16A5, RBBP7, RAPGEF5, ALDOC
